Remodellers Brg1 Bptf Braf-Driven GSE129620 3
Mus musculus, Enrichr library RNAseq Automatic GEO Signatures Mouse

Study: GSE129620
Set type: genes differentially expressed between conditions of a GEO RNA-seq study

Up-regulated or higher (250):
Abcc1, Abcc4, Acta1, Adam8, Adamts14, Adcyap1r1, Adgre1, Ahnak2, Alcam, Ampd3, Angptl4, Ank3, Ankrd1, Anpep, Ap2m1-ps, Aplp1, Ar, Por, Arg1, Arl4c, Ass1, Atp1a3, Atp6v0d2, Bloc1s2-ps, Bst1,
C3, C3ar1, Cacng7, Camk1d, Ccbe1, Ccl6, Ccl9, Ccr1, Cd274, Cd300ld, Cd300lf, Cd33, Cd44, Cd53, Cd55, Cd68, Cd80, Cd84, Cdh2, Cfap43, Clec4n, Clec7a, Col12a1, Col6a3, Creg1,
Csf2rb, Csf2rb2, Ctla2a, Ctsd, Ctss, Cybb, Cyth4, Dapk1, Dchs1, Ddx3y, Dkk2, Dkk3, Dock10, Egln3, Eif2s3y, Eif4a-ps4, Entpd4, Ereg, Errfi1, F13a1, Fam174b, Fbln1, Fbxo32, Fcgr2b, Fcgr3,
Fgf2, Fmn1, Fmo2, Fn1, Fosl1, Fyb2, Gbe1, Gclc, Gclm, Ggt5, Gja1, Glo1-ps, Gm10123, Gm10359, Gm12671, Gm12844, Gm21451, Gm45234, Gm5446, Gm5537, Gm8181, Gpnmb, Gpr35, Greb1, Grem1,
Grem2, Gsta3, Gsto1, Heph, Hk3, Hmga1, Hmga2, Hmox1, Hspa4l, Hspb7, Hsph1, Htr2a, Igf2bp2, Il11, Il18rap, Il1rl1, Il1rn, Il6ra, Iqgap1, Itga11, Itgam, Itgax, Itgb2, Itgb3, Jade2,
Kcnn3, Kdm5d, Kif1a, Lamb1, Laptm5, Layn, Lgals3, Lgr6, Lif, Lilrb4a, Loxl3, Lpin3, Lrig1, Lrp1, Lrp8, Lrrc15, Ly75, Lyz2, Masp1, Met, Mfhas1, Mlxip, Mmp12, Mmp13, Mmp8,
Mpeg1, Mrc1, Msr1, Myo1f, Myof, Nabp1, Nckap1l, Nos2, Nptx1, Nqo1, Nrg1, Nxn, P2ry2, P4ha3, Pcdh18, Pcdhgb2, Pdgfra, Pdia4, Pdia6, Pdpn, Pgam1-ps2, Pgr, Phlda1, Pi15, Pkp2,
Pla2g4a, Pla2g7, Plau, Plek, Plxna1, Prdx6, Mbp, Prkar1b, Prl2c2, Prl2c3, Procr, Ptgis, Ptgs2, Ptk2b, Ptpn5, Ptprc, Ptprn, Pygl, Rab11b-ps2, Raph1, Rarres2, Rbpj, Rbpj-ps3, Rnf24, RP23-145I16.3,
Cd36, Sec16a, Sema3a, Sema3e, Sema7a, Serinc2, Serpinb2, Sgk1, Sgms2, Spp1, Shox2, Sirpa, Six4, Slc38a1, Slc38a10, Slc39a10, Slc39a14, Slc7a11, Slco2a1, Soat1, Xdh, Sqstm1, Srgap3, Srxn1, St3gal1,
Stab1, Stambpl1, Stox2, Stxbp2, Syk, Syt17, Tbc1d16, Tbc1d2, Tes, Tlr13, Tnc, Tnfrsf1b, Tnfrsf23, Lcp1, Txnrd1, Tyrobp, Uggt1, Uty, Vcam1, Vcan, Wfdc17, Zfhx3, Zfp36l2, Zfpm2, Zswim4

Down-regulated or lower (250):
2310022B05Rik, 2900026A02Rik, A730049H05Rik, Aatk, Adamts5, Adamts1, Adcy1, Adora2a, Adra2a, Afap1l1, Afap1l2, Aff3, Aldh1a3, Aopep, Apod, Arhgef25, Arhgef26, Asic3, Asns, Asrgl1, Atf5, Avil, Bcam, Bmp4, C130074G19Rik, C1qtnf3,
C1qtnf5, C2, C4b, Cadm1, Cadm4, Calhm5, Cav1, Ccdc80, Cd200, Cd59a, Cdkn1c, Cdo1, Cfap100, Cfb, Ckb, Cldn1, Coch, Col15a1, Col28a1, Cpm, Cpxm2, Creb3l1, Cspg4, Csrp1, Ctdspl,
Cth, Ctnnal1, Cwc22, Cwc22rt1, Cwc22rt2, Cwc22rt4, Cwc22rt5, Cwc22rt6, Cwc22rt7, Cyb5r1, Cygb, Dbndd2, Dhrs1, Dhrs3, Dio3, Edil3, Efhd1, Egflam, Ehd3, Lbp, Eif2s3x, Eln, Endod1, Eno2, Epb41l4a,
Epb41l4b, Erbb3, Erdr1x, Eya2, F3, Fam149a, Fbln5, Fgl2, Fhl1, Fhod1, Flot1, Fndc1, Foxc1, Foxd3, Foxs1, Fxyd6, Gabra3, Gabre, Gadd45g, Gal3st2, Gbp2, Gbp3, Gfap, Gfra3, Gjc3,
Gm14121, Gnai1, Gpc3, Gpc4, Gpr37, Id4, Ifi27l2a, Igfbp4, Il6, Ildr2, Insc, Irf7, Isg15, Islr, Jag1, Kank4, Klhl13, Klhl30, Klk9, Kng2, Krt7, L1cam, Lamb2, Ldb2, Ldhb,
Lgi4, Limch1, Lims2, Lmo4, Lum, Lurap1l, Lxn, Mal, Map3k7cl, Mef2c, Megf10, Meox2, Metrn, Mlph, Moxd1, Mras, mt-Co1, mt-Co2, mt-Co3, mt-Cytb, Mthfd2, Mtss1, Mylk, Ngfr, Nkd2,
Nppb, Npr3, Npy1r, Nr2f2, Nrbp2, Ntn4, Oaz2, Id3, Osr1, Palmd, Pcdh20, Pcdhga8, Pck2, Pcsk2, Pdgfa, Pdgfb, Pdgfrl, Peg10, Pex5l, Pgrmc1, Phgdh, Pianp, Pkdcc, Pkia, Plac9,
Plekhb1, Plp1, Plpp1, Ccn3, Pnpla3, Prss23, Psat1, Psph, Ptms, Ptx3, Pmp22, Ramp1, Rarb, Rasgrp3, Rasl12, Rftn1, Rgcc, Rgs8, Rassf4, Rpl35a, Rps12-ps3, Rspo3, S100b, Samhd1, Scel,
Scn7a, Scpep1, Sdc2, Sema3g, Serping1, Sh2d4a, Sh3tc2, Slc1a5, Slc1a6, Slc24a3, Slc35f1, Slc43a3, Slc7a5, Smarcd3, Smoc2, Smpd3, Snrpn, Snta1, Sorbs2, Sox10, Spry1, Srpx, Stard5, Stbd1, Sumo3,
Susd2, Syt4, Tbx2, Tbxa2r, Tent5b, Tfap2b, Tgfb3, Tmc6, Tmem204, Tnfrsf11b, Trabd2b, Trib3, Trim12a, Trim30d, Tsc22d3, Tspan15, Tspan7, Ttyh1, Ube2l6, Vstm4, Wnt4, Xaf1, Xirp1, Zic1
